Set: BRD-K51791390_-666_HT29_6.0_h_10.0_um
Species: Homo sapiens
Database: Harmonizome dataset LINCS L1000 CMAP Signatures of Differentially Expressed Genes for Small Molecules
Set type: small molecule perturbation
Association: gene-small molecule associations by differential expression of gene following small molecule perturbation
Measurement: gene expression by L1000 assay

Increased expression (18):
LDLR, ZFPM2, SULF1, IER3, P3H2, COL1A2, CNN3, THBS2, SCNN1A, IGKC, CP, NT5E, EIF5A, CERS6, 1060P11.3, FHL1, RFNG, AKAP12

Decreased expression (7):
APOD, BAX, LGALS3, LTF, MCUR1, S100A7, S100A9
